Set: Bisphenol A-150 mg/kg in Corn Oil-Rat-Liver-1d
Species: Rattus norvegicus
Database: Enrichr library DrugMatrix
Set type: genes differentially expressed in rat or human cells and tissues after a compound
Resource: https://ntp.niehs.nih.gov/drugmatrix/

Up-regulated or higher (305):
Rpsa, Degs1, Khk, Stmp1, Acad8, Sult1e1, Serping1, Sec22b, Pkd2, Col18a1, Rps20, Slc22a18, Pnpla2, Pop5, Smim14, Aox1, RGD1565157, Isoc2b, Mst1, Agt, Dhrs1, Rps17, Rnaset2, Uqcrc2, Atp5mf,
Asgr1, C1qc, Adh1c, Copz2, Isyna1, Ces1c, Ndufb8, Lcat, Uqcc2, Mpnd, Zeb1, Canx, Mrps12, Prph, Rpl39, Mrpl32, Cebpa, Acsl1, Kdelr1, Ccr5, Hrg, Ghdc, Ccng1, Gclm, Tmem205,
C1s, Mat1a, LOC679725, Abhd14b, Tacr1, Pcmtd2, Gcgr, Sds, Acaa1b, Mterf4, Inhbe, Amacr, Arf5, Mlycd, Bola1, Enpp2, Nop53, Reep6, Glod5, Nr0b2, Ybx1, P4hb, Psme2, Slc38a4, Pck1,
Mcrip2, Csad, Adh4, Cdo1, Adra2b, Tnf, C1qb, Pld2, Hspa8, Mbl1, Kti12, Cmc1, Rbis, Hacl1, Fads2, Ankrd46, Gdf11, Ilk, Tmt1a, Vtn, Decr1, Dstn, Ung, Popdc2, Usp2,
Mrps23, RGD1561181, Sdf4, Rps19, Sdf2l1, Cela1, Ppif, Mrpl28, Slc25a20, Tprg1l, Bri3, Higd2a, Lrp11, Mrpl16, Prdx4, Ndufb11, Cyp2e1, Prdx1, Npm1, Gstm1, Gsta3, C3, Gdf15, Sar1b, Inmt, Fah,
Plg, Slc2a2, Acads, Hprt1, Cmpk1, Ppp4r3a, Cldn3, C1qa, Tspan12, Kmt2b, Isca1, Emc3, Dnajc3, Fmo1, Banf1, Mgst1, Apoc1, Nop10, Serpina3n, Cox7a2l, Cpt1a, Akap8l, Selenow, Kcnt1, Mat2b,
Hsd17b2, Iah1, Grhpr, SULT1C1, Ang, Ctsh, Acsm2, Cox14, Pyroxd2, Cideb, Stard10, Vps51, Slc44a4, Ptgr1, Eef2, Rab11a, Fbp1, Cd302, Gys2, Nupr1, Bcas2, Hoga1, Rpl23, Apoa1, Papss1,
Azgp1, Mrpl9, Orm1, Srsf11, Pgrmc1, C4bpa, Erlin1, Foxa3, Tmbim6, Echdc2, Slc37a4, Klf9, Slc27a2, Fetub, Psme1, Creg1, Pfkfb1, Agxt2, Pip5k1c, Ppp1ca, Gatad2b, Acp3, Fabp1, Ftcd, Prdx2,
F5, Cmbl, Il6r, Zfp354a, Pklr, Katnbl1, Fam111a, Gadd45a, Pxmp4, Fmo3, Ccl6, Pdk1, Nptxr, Unc5a, Rpl29, Fgb, Mrps5, Adra1b, Dapk1, Cyp8b1, Apoe, Txn1, Bsg, Ugp2, Ppm1f,
Ephx2, Suclg1, Tmem150a, Slc25a33, Gchfr, Stmn1, Ccs, Pts, Eci3, Rpl35a, LOC100910973, Alas2, Hp, Alox15, Nit2, Pbld1, Npc2, Ak3, Cpq, Tp53i13, Ibsp, Msrb1, Nipsnap1, Mgat3, Tmem223,
Prxl2b, Herpud1, Hsd17b10, Gch1, Akr7a3, Serpini2, Cavin3, Gemin6, Cfi, Grpel1, Dnaja2, Sars1, Rai14, Tagln2, Lamtor2, Atp5f1d, Tuba1b, Pxmp2, Gjb1, Sert1, Slc25a10, Fh, Pfdn5, Cyp2a2, Psma6,
Nherf1, Stap2, Cpt2, Serpina3m, Araf, Auh, Fgf9, Cops9, Proc, Hpn, Il1rap, Ndufs7, Capn15, Atp5mc1, Clu, Nlgn2, Nr1i2, Cbr4, Asgr2, Adi1, Smad5, Glyatl2, Trir, Eif2s2, Cyp1a2,
Hsd17b6, Slc25a30, Hmga2, Faap24

Down-regulated or lower (295):
Aadac, Aadat, Abat, Abcb11, Abcc2, Abtb2, Acadm, Acly, Acox2, Acsl3, Acsl4, Adipor2, Adtrp, Agpat2, Ahcy, Akap1, Akr1a1, Alad, Alb, Alcam, Aldh3a2, Amfr, Ankrd13c, Anpep, Apcs,
Apoa2, Apoa5, Arap1, Arhgef19, Tat, Atp1b1, Atp5f1a, Atp5f1c, Atp5mc3, Atp5po, Avpr1a, Bmal1, Btg2, C13h1orf115, C4bpb, C9, Ca3, Calm2, Carhsp1, Cbs, Cd74, Cd8b, Cdh1, Cdkn1a, Ceacam9,
Cept1, CES5, Chka, Chmp5, Chpt1, Cisd1, Clk4, Clpx, Cltc, Cmtr1, Comt, Cops6, Copz1, Cox7b, Cpb2, Cpeb4, Cpn1, Crym, Cth, Cxcl12, Cyb5a, Cyp2c11, Cyp2c22, Cyp2c6, Cyp2f4,
Cyp3a18, Cyp3a23-3a1, Cyp4f6, Cyp7a1, Dab2ip, Ddc, Ddhd1, Depp1, Dgat2, Dhtkd1, Dmgdh, Dpyd, Dpys, Dram2, Dus1l, Ei24, Enpp3, Ethe1, Fabp7, Fads1, Fasn, Fbxo9, Fth1, Furin, G0s2,
G6pc1, Gamt, Gbe1, Gc, Gck, Gckr, Gjd2, Gk, Glul, Gnb1, Gnmt, Gpha2, Gsta2, Gucy1b2, Haao, Hal, Hao2, Hmgcs1, Hnrnpk, Hnrnpm, HSD3B, Hspa5, Hspb3, Id2, Ier2,
Inpp5b, Insig2, Insyn1, Itih3, Itih4, Kank1, Kcna2, Kdelr2, Kynu, Lage3, Lamtor1, Ldha, Ldhal1, Litaf, LOC120101643, LOC302085, Lypla2, Mal2, Manf, Maob, Map2k5, Mif, Mogs, Mpc1, Mrfap1,
Mrps16, Msmo1, Mtarc1, Mvd, Myd88, Ndufa5, Ndufaf8, Ndufb5, Nfe2l2, Notch2, Nr1h3, Nr1h4, Nrep, Nsdhl, Ola1, Osgin1, Otc, Pabir1, Pacc1, Pah, Pcbp1, Pccb, Pdia3, Pdia5, Pecr,
Pemt, Perp, Pet100, Pex5, Pgam1, Pgap6, Pgk1, Phb2, Phlda3, Pigr, Pitpnb, Pkdcc, Pmvk, Pnrc1, Pon1, Ppp1r3c, Prlr, Prodh2, Psma4, Psma5, Psmb3, Psmc1, Psmc2, Psmd2, Psmg1,
Pttg1ip, Rab38, Rack1, Ran, Rarres2, Rbbp7, Rcbtb2, Rdh16, Retsat, RGD1564906, Rida, Rita1, Rnase4, Rnf8, Rpl10, Rpl10a, Rpl6, Rps15, Rps6, Rps8, Rrp7a, RT1-Da, S100b, Sc5d, Secisbp2l,
Selenof, Selenoi, Selenop, Sephs2, Serf2, Serp1, Serpina3c, Serpind1, Shmt2, Sigmar1, Slc10a1, Slc16a1, Slc19a2, Slc34a2, Slc39a8, Slco2b1, Slpi, Smpd1, Snw1, Sod1, Son, Sorbs2, Sparc, Spcs3, Spp2,
Sptbn1, Srd5a1, Srrm2, Srsf5, St3gal6, Stac3, Stard7, Stt3b, Sult1a1, Sult2a1, Sumo3, Swi5, Sypl1, Syvn1, Tcp1, Tent2, Tfrc, Tgm2, Tgoln2, Tm9sf2, Tmed7, Tmed9, Tmem135, Tmem176a, Tmem183a,
Tmem97, Tpt1, Tsc22d1, Tsku, Tst, Tubb4b, Txndc15, Ubqln1, Ugdh, Upb1, Uqcrh, Uso1, Usp18, Vdac2, Vdac3, Wdr83os, Wfdc2, Zfand6, Zfp36l1, Znrf1
